Gene list: Down-regulated Genes In R6/2 LNA-CTG Vs R6/2 LNA-SCB Mice GSE85126
Species: Mus musculus
Database: Enrichr library HDSigDB Mouse 2021
Study: GSE85126
Set type: gene signatures collected for Huntington's disease research
Resource: https://www.hdinhd.org/

Genes (13):
Angptl4 Arhgap17 Crebbp Ecm1 F13a1 Foxp1 Git2 Gpr137b Mdh2 Pf4 Pif1 Tgm2 Tob1
